# P21 Misexpression Left Plates GSE97232 1

Organism: Mus musculus
Source: Enrichr library RNAseq Automatic GEO Signatures Mouse
Set type: genes differentially expressed between conditions of a GEO RNA-seq study

Up-regulated or higher (250):
Peli1, Odaph, Pmepa1, Pik3r3, Tnfrsf12a, Ankrd33b, Rasd2, Ccnd1, Cbarp, Zfp365, Pmaip1, Oas2, Gas2l1, Dnah9, Serpine1, Drc11, Cnot10, Dusp18, Ngf, Rtl1, Syt7, H3c14, Lama3, Nlrc5, Tmcc3,
Foxj1, Bbc3, Sphk1, Il4ra, S100a7a, Hbegf, Hcn1, Elovl7, Ube2ql1, Epha2, Cp, BC022687, Klf3, Fnip2, Isg20, Mapre3, Dnah5, Rrp12, Sema4a, Bach1, Stx3, Hpcal4, Kif1a, Pnpla3, Mafk,
Sgk1, Ppp1r15a, Agap2, Stat1, Lmcd1, Lmna, Ripor1, Map3k19, Tob1, Rrad, Tnfrsf23, Sema4f, F3, Aen, Ier5, Gm17084, Zswim4, Lrrn2, Npas4, Rhou, Cdo1, Sik1, Slc66a3, Cldn1, Irf4,
Hcar2, Cadps, Ripor3, Osmr, Prss23, Asb14, Medag, Dctn3, Pak6, Erbb3, Nab1, Itga5, D430019H16Rik, H2ac7, Il17ra, Cav1, Per2, Sfn, Mast3, Slc20a1, Anxa8, Helz2, Rasa4, Dusp5, Hapstr1,
Adgrg1, Trex1, Marcksl1, Dsp, Csdc2, Hdac5, Plec, Chac1, Kif21b, Sstr2, Mettl27, Pde1b, Mak, Odc1, Armcx5, Sipa1l2, Ypel4, Map9, Rgs4, Alpk1, Samd5, Gm15483, Dusp10, Raet1e, Olfm2,
Rsph4a, Reln, Dnaaf3, Zbtb11, Otog, Crtac1, Serpinb5, Anxa1, Plppr4, Emp1, Hey1, Npy, Flnc, Coq8b, Dennd4a, Duoxa1, Myo18b, Atf3, Dpp6, Plekhh2, Lrrc15, Cfap69, Efna1, Atp1b1, Klrg2,
Retreg1, H2ac25, Il1r1, Prox1, Tmx4, Drgx, Ets1, Tub, 4930523C07Rik, Atosb, Gm20431, Ifi35, Gata3, Sack1g, Tjp2, Gbp11, Dusp14, Smad7, Plin4, Prkcg, Erich3, Whrn, Rdh8, Faap20, Tmbim1,
Spon1, Dbpht2, Sertad4b, Tmem125, Gvin1, Ccne1, Ctsh, Gas1, Parp3, Lrig1, Arc, Klf4, Arf2, Mlf1, Gm16184, Hmox1, Zscan18, Fbxw9, Tubb4b, Slc35e4, Vasn, Map7d1, Fosl1, Midn, Pitpnm1,
Ahnak2, Klhl40, Apobr, Ano3, Nfatc1, Slc25a33, Tcp11, Krt16, Scamp5, Epcip, Plaur, Lipg, Dll1, Mylk2, Heyl, A4galt, Egr4, Rgcc, Flvcr1, Cfap298, Eda2r, S100a14, Gm21742, Efhb, Tspyl5,
Syt6, Plet1, Rasl11a, Adra1a, Ddit4, Tmc7, Shisal1, Cdkn1a, S100a6, Plekhg2, Ret, Adm, Vps37b, Baiap2, Bcl6, Atosa, Sik2, Tnfrsf11b, Clgn, Ptges, Stag3, Nfatc2, Slc22a4, Tnn, Hhatl

Down-regulated or lower (250):
5730455P16Rik, Aasdh, AC182748.3, Acadm, Adat1, Adhfe1, Adk, Aida, Ajuba, Ak3, Akap19, Aldoc, Alg2, Alg5, Anapc13, Ankrd46, Ap2m1-ps, Apela, Apold1, Apool, Arglu1, Arhgdib, Arsi, Atp5me, Rad54l,
B3galnt2, B4gat1, Bbs9, BC030336, C2cd5, Calm3, Camk1d, Casd1, Ccdc18, Cdkn1b, Ceacam3, Cenpp, Cep128, Cep41, Cep70, Chaf1b, Chst12, Chst15, Chst2, Cip2a, Cmpk2, Coxfa4l2, Cplx2, Cryl1, Csk,
Cyp39a1, Dbt, Dhdh, Dido1, Dnajc22, Dynlt1a, Dynlt1f, Echs1, Edem2, Edn3, Eid2b, Ermn, Espnl, Exosc8, Extl1, Fads2, Fam174c, Fbl-ps2, Fkbp2, Foxm1, Foxo4, Fsbp, Fubp1, Fut4, Fxyd4,
G530012D18Rik, Galnt5, Gchfr, Gid8, GM10181, Gm11440, Gm14399, Gm14421, Gm17067, Gm17815, Gm2026, Gm28551, Gm4294, Gm45186, Gm45208, Gm4767, Gm5697, Gm6710, Gm6749, Gm6793, Gm7331, Gm8121, Gm8719, Gm9920, Gng10,
H2az1, Hdgfl3, Hmgb1, Hmgb2, Hmgb3, Hnmt, Hypk, Idh3g, Il17rb, Ipo8, Jkamp, Kat8, Katnal1, Klhl34, Lims2, Lin7b, Lmnb1, Sap25, Lsm7, Lsp1, Lum, Lypla1, Lyrm7, Melk, Mkrn2,
Mocs2, Mon1a, Msl1, Msra, Mtcp1, Mtfp1, Mthfs, Mto1, Mtx3, Mybl1, Naxd, Ndufaf2, Ndufb8, Ndufs1, Ndufs6, Neil3, Nicn1, Nif3l1, Nol7, Nuf2, Nxt2, Orai3, Otogl, P2ry10, Pagr1b,
Pbk, Pcdhga9, Pde1a, Pdf, Pepd, Pfdn6, Pgpep1, Phb1, Pheta2, Pigh, Pik3c2g, Polr2h, Pop5, Ppif, Ppih, Ppp1r14c, Ppp1r1b, Prelp, Proser3, Pzp2, Rbmx, Rbx1-ps, Rgma, Rhd, Rnpc3,
Rsrc1, Scarb1, Scd1, Sesn1, Sh2d3c, Siae, Slc10a4-ps, Slc25a40, Slc35b4, Slc35h1, Slc38a4, Smarcc2, Smim11, Smim15, Snapc3, Snapc5, Snx27, Snx32, Spata6l, Srek1ip1, Sri, Ssbp1, Sspn, St3gal2, St6galnac6,
Stmn1, Styx-ps, Syt8, Sytl2, Tacc3, Taf9b, Tango6, Tbx4, Tcfl5, TCTE3, Tecta, Tfap4, Thap11, Thap4, Tia1, Tk1, Tmem207, Tmem80, Tmem97, Tmsb10, Tmsb15l, Tnni2, Tprkb, Tspan8, Ttk,
Ttc14, Ube2c, Ubl4a, Usp40, Wnt2b, Xrra1, Xtbd1, Yipf1, Zbtb18, Zbtb37, Zc3hav1l, Zfc3h1, Zfp2, Zfp251, Zfp318, Zfp385c, Zfp449, Zfp637, Zfp712, Zfp870, Zfp90, Zfp930, Zfp947, Zfp950, Zfp965

Study: GSE97232
